# CPC013 HCC515 6H-s1130-10.0

Organism: Homo sapiens
Source: Enrichr library LINCS L1000 Chem Pert
Set type: genes differentially expressed after treatment with a drug or compound
Resource: https://clue.io/

Up-regulated or higher (57):
ZNF821 ARID5B ATP5F1D CST8 REEP4 CCDC59 WSB2 KIF15 CDHR1 RRP1B CGGBP1 ITGB4 HADHA AQP1 POLB EMC7 UBQLN2 AGO2 CACNB2 FBXL12 ABCA5 SH3BP5 CLDN7 KIF2C AGRN
ATP2C1 SYNGR3 ESR1 NALF1 CACNG4 ATP1A1 ANXA2P1 ACAA2 EDA2R HSPG2 GABRB3 CAT TMCO1 PTK2B DHRS7 PKLR PHGDH NPAS1 TERF2IP WNT7A CACNG5 ERAP1 CERS4 ATP11A ZNF83
ERLIN1 EIF4E ADRA2B AMDHD2 PRCP PHKB LOXL3

Down-regulated or lower (43):
AK2 ALDH9A1 ALDOA AOX1 APMAP ASS1 ATN1 ATXN7L1 AURKA CAPNS1 CD163 CD27 CDH2 CHEK2 CLINT1 CLN5 COL18A1 COPB2 COX7C CPA2 CYP3A43 DDX19A DENND6B DFFB EID1
ELK1 EPAS1 FBXO38 GATA3 GFRA3 HMGCR HNRNPH2 ITCH KDELR2 NRG1 PPP2R5D SBSPON TMEM230 WDR83OS ZNF274 ZNF512B ZSCAN2 ZSCAN5A
